# Pralsetinib_NCI-H23

Organism: Homo sapiens
Source: Harmonizome dataset Tahoe Therapeutics Tahoe 100M Perturbation Atlas
Set type: drug perturbation
Association: gene-drug perturbation associations by differential expression of gene following drug perturbation
Measurement: gene expression by RNA-seq

Pralsetinib perturbation in NCI-H23 cell line (Tahoe Therapeutics)

Increased expression (100):
HSP90AB1, AKAP12, EEF1A1, MYH9, HERC4, KTN1, DNAJA1, NPM1, HIVEP2, DNAJC5, ENO1, EEF2, HSP90B1, HSP90AA1, TPM3, HSPD1, RPS12, GOLGB1, PABPC1, TXNRD1, NFE2L2, CANX, HNRNPA1, HSPA8, ELL2,
ERRFI1, HNRNPH1, HOMER1, EIF2AK2, INTS6, HNRNPU, ASPH, DST, EIF4G2, MSN, SET, NFAT5, ZSWIM6, RPL4, IPO7, DSPP, KPNA4, BZW1, TPI1, PDLIM5, RPS3, HSPA9, TIPARP, RPL3, JMJD1C,
WNK1, EIF3A, CLTC, GFPT1, PCBP2, ETS1, SEMA3C, ARIH1, RPLP0, REL, AKAP9, ZNFX1, LOC112694756, TLN1, MDGA2, DCBLD2, SPAG9, ATP1B3, PTMA, EIF4G3, MYL6, DOCK5, WNT2B, C6orf62, SNAP25,
GDI2, RACK1, ADAR, RPS4X, EIF5, RPS18, SFPQ, RPS7, KRT18, YWHAE, BRD2, UBR4, PPP1R15A, TTC3, MACF1, PDIA6, NEDD4L, MCL1, GBE1, CTNNA1, RPL14, TRIP12, COPA, RPS17, APLP2

Decreased expression (100):
GAPDH, TMSB10, EGR1, RAD51B, THSD4, TANC2, PHLDB2, PFN1, IMMP2L, OSMR, EML4, GNAS, BBX, RPS21, RICTOR, ITPR2, RYR3, PDE10A, MTHFD1L, IGF2, PTK2, ZBTB20, PHIP, NCOA7, ATP5F1B,
RPL35A, TAS2R14, POLR2A, NUCKS1, EXOC4, SBF2, ARID2, CSGALNACT1, RSF1, MYL12B, CAPZA1, TMEM165, USP34, IGF1R, HLA-B, ITSN1, PHF21A, SHANK2, RASSF8, ERO1A, HMGA2, CCDC91, LATS2, ZNF292, NF1,
PCNX1, PDE4D, TPM2, ASH1L, CCNL1, DEK, WDPCP, DCUN1D4, ANKRD12, UBE2H, ADGRG6, RPS15, MNAT1, ZMYND8, IGF2BP1, SMC4, ANKRD28, KDM4B, ATG7, NCOR1, FMN1, MARCKS, YBX3, SMCHD1, MAP3K2,
RBM25, UBE2K, MIS18BP1, EPAS1, RPL23, RFX7, PHLDA1, PAN3, RBPJ, HMGA1, KLHL5, MT1X, KDM2A, BRWD3, RIMS2, ZMYM2, NUP155, CBX3, R3HDM1, CMSS1, POTEF, CEP192, TUBB, PFKP, TAGLN2
